# MECP2 KO MOUSE GSE8720 CREEDSID GENE 2416

Organism: Mus musculus
Source: Enrichr library TF Perturbations Followed by Expression
Set type: genes differentially expressed after knockdown, knockout, mutation or overexpression of the named gene
Resource: http://www.ncbi.nlm.nih.gov/geo/

Up-regulated or higher (252):
Abcc4, Abtb2, Abtb3, Actn2, Acvr2b, Adarb2, Adcy1, Adgrl2, Adora1, Alk, Ano10, Apba2, Arhgap36, Arhgap42, B2m, Bcl6, Bmper, Btg2, Camk1d, Capns2, Carmil1, Cavin2, Cbfb, Cbln1, Cdc14b,
Cdk19, Cds1, Cenpq, Chd7, Clip2, Cmklr2, Cnn3, Cnpy1, Cntn4, Col18a1, Col4a1, Col4a2, Cpne3, Crabp1, Creb3l2, Crim1, Crlf2, Crtac1, Csgalnact1, Csrnp1, Ctnna1, Ctso, Dab1, Dab2ip, Dclk3,
Ddx4, Decr2, Dlgap2, Doc2b, Dock11, Dusp1, Dusp16, Eci1, Egr1, Elmod1, Entrep3, Epha4, Ephb1, Ephx1, Eps8l1, Etv6, Exd1, Fam81a, Fat3, Fgd5, Fgf12, Fhod3, Fibcd1, Fig4, Fiz1,
Flrt3, Focad, Fos, Frmd5, Frmd6, Gab1, Glul, Gnb3, Gng12, Gprc5b, Gria1, Gsg1l, Gtpbp6, Hps4, Hs3st6, Hspa1a, Hspb3, Inpp5a, Irs2, Irx5, Itfg2, Kank2, Kcna5, Kcnh1, Kcnmb2,
Kdm3a, Khdrbs3, Kif26b, Klf4, Lama2, Lancl3, Lbr, Ldb2, Lrig1, Lrrc20, Lrrc36, Lrrc75a, Lrrn3, Lxn, Lypd1, Lypd6, Lypd6b, Mapkap1, Mcm6, Mcub, Me3, Mef2c, Mllt3, Mmp2, Mn1,
Mpped1, Mvp, Myo16, Napepld, Nckap5, Neat1, Necab2, Nek3, Nell2, Nfe2l2, Nfkbil1, Ngef, Nkiras2, Nptx1, Nr3c2, Nrp1, Nrp2, Nsmce2, Nt5dc2, Ntm, Nxn, Ociad2, Opcml, Otulinl, P4ha2,
Pacrg, Pard6g, Patj, Pbx3, Pck2, Pcolce2, Pcsk7, Pde1b, Pde8a, Pde8b, Phlpp1, Pla2g4e, Plch1, Plch2, Plekhg4, Plekhg5, Plpp3, Plxnd1, Pold2, Rbp4, Prodh, Ptgr3, Ptpn3, Ptprg, Pwwp3b,
Pmp22, Pxn, Ramp1, Rassf8, Rbm43, Rbms3, Rela, Rell1, Reln, Rfng, Rfx5, Rgs8, Rtn4rl1, Sash1, Scarb1, Scgn, Scn1b, Sel1l3, Sema5b, Sfmbt1, Shisa9, Slc10a7, Slc12a7, Slc2a1, Slc30a10,
Slit1, Slit3, Smarcd3, Smco4, Smoc1, Smyd2, Snx24, Sparc, Spata13, Spns2, Srebf1, St8sia2, St8sia6, Stac, Steap2, Stk32a, Strip2, Susd4, Syndig1, Syndig1l, Syt12, Syt9, Tdrd9, Tenm3, Tent5a,
Tgfbr3, Tgm2, Tmem178, Tmem51, Tmem53, Tmod1, Tmtc2, Tnni1, Tox3, Trim25, Tshz1, Tspan14, Unc5c, Usp2, Usp3, Usp6nl, Vav3, Wdhd1, Wdr6, Wdr81, Wipi1, Wscd1, Wscd2, Zbtb45, Zdhhc23,
Zdhhc4, Zfyve21

Down-regulated or lower (241):
Fxyd7, Trhr, Syngr3, Gpx3, Fxyd5, Psat1, Phf10, Lrp10, Mtfp1, Pradc1, Mmaa, Arhgdig, Slc7a4, Sytl2, Fgf18, Htr2c, H2bc4, Rangrf, Ppcs, Adamtsl2, Fbxl6, Hs3st5, Ar, Chrna6, Mbtps2,
Ephx2, Lingo3, Sqor, Efcab10, Vasn, Fads1, C1qtnf3, Glra2, Phka1, Itm2a, Traf3ip2, Npr3, Clstn3, Adcyap1, B4galt2, Cyb5r1, Slc6a15, Cdh11, Slc29a1, B9d1, Cast, Sec22c, Calr3, Card10, Cdo1,
Thumpd1, Meig1, Mir425, Pim2, B3galt2, Tm4sf5, Cacng3, Marchf4, Fgf13, Loricrin, Stbd1, Gpc5, Slc39a12, Nrep, Dgka, Rida, Spats1, Megf10, Slitrk1, Slc7a3, Stmnd1, Aamp, Etnk1, Ppm1j, Hmgb3,
Vstm2a, Samd12, Vopp1, Rab34, Prpsap2, Ptgr1, Gamt, Sgk2, Adgre1, Chd3, Kif1a, Cyp7b1, Hycc1, Atp7a, Slc10a3, Prdx3, Svopl, Msrb2, Cd24a, Gstm4, Mtch1, Ppp1r1a, Pnma3, Cdkn3, Chic1,
S100a11, Gsta4, Tmem63c, Gast, Macrod1, Bfsp2, Ccn3, Klhl4, Il5, Trpc3, Tram1l1, Pold4, H2bc13, Aifm3, Scai, Rnase6, Serpinb9, Gdpd2, Kctd12, Vwa5a, Fkbpl, Pfkfb3, Fhit, Stat6, Pmfbp1,
Sec61a2, Shisa3, Syt7, Maoa, Arrb2, Rab29, Gadl1, Pcdhb12, Mirlet7d, Abcb6, Rab26, Hey1, Higd1a, Rnpep, Abca2, Marcks, CKMT1A, Hspb6, Nxph4, Tacr3, Calcr, Phf23, Rhbdd1, Ptrh1, Nudt17,
Bdh2, Wls, Plp1, Tspan6, Gpr162, G6pc3, Ydjc, Il18, Dhrs13, Haus3, C1qtnf4, Serpine2, Rhou, Ehbp1l1, Pnma1, Bdnf, Cdhr1, Efna3, Iqck, Hfe, Pdxp, Ly6h, Ier3, Tmem141, Ndrg2,
Rsph4a, Mmp17, Tspyl5, Arhgef15, Fam131b, Pla2g7, Lmo2, Entpd3, Pi16, Agl, Slco4c1, Tmem35a, Aars2, Gabrg1, Kantr, Pdia3, Arhgap11a, Pdhx, Slc46a1, Eml1, Ptger4, Gsap, Grp, Tmem150a, Mvd,
Matk, Galk1, Prelid3b, Igfbp5, Ebf4, Abracl, Cd99l2, Crh, Mal2, Gss, Klhl1, Gpx2, Eya2, Cbln2, Hpca, Hnmt, Unc119, Sbspon, Slc18b1, Sema4a, Lipk, Rac3, Olfm3, Plin5, Myom2,
Lrtm2, Shisa2, Doc2a, Alg13, Pkib, Gpr101, Pbxip1, H2bc21, Hmgn5, Cfap54, Sdf2l1, Gria3, Acot1, Efnb3, Palmd, Pcdhb9

Study: GSE8720
